Organism: Homo sapiens
Source: Harmonizome dataset LINCS L1000 CMAP Signatures of Differentially Expressed Genes for Small Molecules
Set type: small molecule perturbation
Association: gene-small molecule associations by differential expression of gene following small molecule perturbation
Measurement: gene expression by L1000 assay

Increased expression (129):
- 1060P11.3
- ACLY (ATP citrate lyase)
- ACTG2 (actin gamma 2, smooth muscle)
- ALDOC (aldolase, fructose-bisphosphate C)
- ALOX5 (arachidonate 5-lipoxygenase)
- AREG (amphiregulin)
- ASMTL (acetylserotonin O-methyltransferase like)
- ASNS (asparagine synthetase (glutamine-hydrolyzing))
- ATF3 (activating transcription factor 3)
- ATF4 (activating transcription factor 4)
- BASP1 (brain abundant membrane attached signal protein 1)
- BIRC3 (baculoviral IAP repeat containing 3)
- BZW2 (basic leucine zipper and W2 domains 2)
- CA2 (carbonic anhydrase 2)
- CAST (calpastatin)
- CCDC92 (coiled-coil domain containing 92)
- CCN1 (cellular communication network factor 1)
- CCNG2 (cyclin G2)
- CDKN1A (cyclin dependent kinase inhibitor 1A)
- CHGB (chromogranin B)
- CHMP6 (charged multivesicular body protein 6)
- CITED2 (Cbp/p300 interacting transactivator with ED-rich tail 2)
- CLDND1 (claudin domain containing 1)
- COL4A3 (collagen type IV alpha 3 chain)
- COX7A1 (cytochrome c oxidase subunit 7A1)
- CYB5A (cytochrome b5 type A)
- CYFIP2 (cytoplasmic FMR1 interacting protein 2)
- EFNB2 (ephrin B2)
- EZR (ezrin)
- FABP6 (fatty acid binding protein 6)
- FADS1 (fatty acid desaturase 1)
- FAM50A (family with sequence similarity 50 member A)
- FASN (fatty acid synthase)
- FGFR2 (fibroblast growth factor receptor 2)
- FOSB (FosB proto-oncogene, AP-1 transcription factor subunit)
- G6PD (glucose-6-phosphate dehydrogenase)
- GDF15 (growth differentiation factor 15)
- GRN (granulin precursor)
- H1-2 (H1.2 linker histone, cluster member)
- H2AC6 (H2A clustered histone 6)
- H2BC12 (H2B clustered histone 12)
- H2BC12L (H2B clustered histone 12 like)
- H2BC5 (H2B clustered histone 5)
- HCP5 (HLA complex P5)
- HLA-DQA1 (major histocompatibility complex, class II, DQ alpha 1)
- HLA-DRA (major histocompatibility complex, class II, DR alpha)
- HMGCS1 (3-hydroxy-3-methylglutaryl-CoA synthase 1)
- HPCAL1 (hippocalcin like 1)
- HTATIP2 (HIV-1 Tat interactive protein 2)
- IDI1 (isopentenyl-diphosphate delta isomerase 1)
- IDS (iduronate 2-sulfatase)
- IFI30 (IFI30 lysosomal thiol reductase)
- IFI6 (interferon alpha inducible protein 6)
- INSIG1 (insulin induced gene 1)
- IRS2 (insulin receptor substrate 2)
- ITM2C (integral membrane protein 2C)
- KCNK1 (potassium two pore domain channel subfamily K member 1)
- KLHL24 (kelch like family member 24)
- KLHL9 (kelch like family member 9)
- L1CAM (L1 cell adhesion molecule)
- LAMP2 (lysosome associated membrane protein 2)
- LDLR (low density lipoprotein receptor)
- LMO3 (LIM domain only 3)
- LRP2 (LDL receptor related protein 2)
- LXN (latexin)
- LY75 (lymphocyte antigen 75)
- MAFF (MAF bZIP transcription factor F)
- MAP7 (microtubule associated protein 7)
- MAPKAPK5 (MAPK activated protein kinase 5)
- MBOAT7 (membrane bound acylglycerophosphatidylinositol O-acyltransferase MBOAT7)
- ME1 (malic enzyme 1)
- MICAL1 (microtubule associated monooxygenase, calponin and LIM domain containing 1)
- MMP12 (matrix metallopeptidase 12)
- MSMO1 (methylsterol monooxygenase 1)
- MYO6 (myosin VI)
- NEU1 (neuraminidase 1)
- NFIL3 (nuclear factor, interleukin 3 regulated)
- NPC1 (NPC intracellular cholesterol transporter 1)
- NPIPB3 (nuclear pore complex interacting protein family member B3)
- NR4A2 (nuclear receptor subfamily 4 group A member 2)
- NR4A3 (nuclear receptor subfamily 4 group A member 3)
- NUPR1 (nuclear protein 1, transcriptional regulator)
- OSBPL10 (oxysterol binding protein like 10)
- PALLD (palladin, cytoskeletal associated protein)
- PAN2 (poly(A) specific ribonuclease subunit PAN2)
- PAPSS2 (3'-phosphoadenosine 5'-phosphosulfate synthase 2)
- PARM1 (prostate androgen-regulated mucin-like protein 1)
- PFKP (phosphofructokinase, platelet)
- PHGDH (phosphoglycerate dehydrogenase)
- PHLDA2 (pleckstrin homology like domain family A member 2)
- POLG2 (DNA polymerase gamma 2, accessory subunit)
- PROM1 (prominin 1)
- PRUNE2 (prune homolog 2 with BCH domain)
- PSMB9 (proteasome 20S subunit beta 9)
- PTPN11 (protein tyrosine phosphatase non-receptor type 11)
- QPCT (glutaminyl-peptide cyclotransferase)
- RABAC1 (Rab acceptor 1)
- RETREG1 (reticulophagy regulator 1)
- RGS2 (regulator of G protein signaling 2)
- RTN2 (reticulon 2)
- S100P (S100 calcium binding protein P)
- SCD (stearoyl-CoA desaturase)
- SERPINB1 (serpin family B member 1)
- SLC12A2 (solute carrier family 12 member 2)
- SLC19A2 (solute carrier family 19 member 2)
- SLC1A1 (solute carrier family 1 member 1)
- SLC1A4 (solute carrier family 1 member 4)
- SLC2A3 (solute carrier family 2 member 3)
- SLC3A1 (solute carrier family 3 member 1)
- SPINK2 (serine peptidase inhibitor Kazal type 2)
- SQSTM1 (sequestosome 1)
- STK26 (serine/threonine kinase 26)
- SYBU (syntabulin)
- SYT1 (synaptotagmin 1)
- TARBP1 (tRNA guanosine 2 -O-methyltransferase TARBP1)
- TFEC (transcription factor EC)
- TFF1 (trefoil factor 1)
- TFF3 (trefoil factor 3)
- TMSB15A (thymosin beta 15A)
- TOX3 (TOX high mobility group box family member 3)
- TPD52 (tumor protein D52)
- TPD52L1 (TPD52 like 1)
- TPP1 (tripeptidyl peptidase 1)
- TRIM2 (tripartite motif containing 2)
- TSPAN13 (tetraspanin 13)
- TUBA1A (tubulin alpha 1a)
- TUBB2B (tubulin beta 2B class IIb)
- WIPI1 (WD repeat domain, phosphoinositide interacting 1)
- YPEL5 (yippee like 5)

Decreased expression (120):
A2M, ACSL5, ADAM12, AFP, AHSG, AKR1B10, AKR1C1, AKR1C2, ALB, AMBP, ANO1, ANP32E, ANXA1, APOA2, APOB, APOH, C1R, C1S, C3, C4BPA, CA12, CAMK2N1, CD36, CD93, CDK1,
CETN3, CLDN10, CLEC2B, COL1A1, COL1A2, COL5A1, COL6A1, COL6A2, COPS7A, CORO1A, CX3CR1, DEFB1, DLK1, DUSP2, EGFR, EREG, FAM3C, FAP, FLG, HDGFL3, HLF, HNMT, HP, ID1, ID3,
IFI16, IFI44, IFRD2, IGF1, IGFBP3, IL1R1, ITIH2, JADE2, KIT, KLK6, KRT5, KRT6A, LAPTM4B, LEF1, LORICRIN, LPL, LRRC17, MAPKAPK3, MARCKS, MELK, MGST2, MLLT11, MPZL2, MUC16, NID1,
NRIP1, NUP62, ORM1, PAICS, PCLAF, PDLIM1, PLAC8, PLBD1, PLOD2, POLE2, POSTN, PRKCD, PTX3, QKI, RBP4, RFTN1, S100A2, S100A4, SAMD9, SCNN1A, SERPINA1, SERPINB2, SLC43A3, SLPI, SMAD1,
SNAI2, SNRPB, SORL1, SOX4, SPRR1B, STEAP1, SUV39H1, TCFL5, TF, THBS2, TMEM50A, TNFAIP6, TNPO1, TOP2A, TXNL4B, TYRP1, UBE2E3, VGLL4, ZBTB38, ZFP36L2

Set: BRD-K36740062_GSK-1070916_PC3_24_h_10_um
